SD-6-035-A4
Homo sapiens, Enrichr library LINCS L1000 Chem Pert Consensus Sigs

Set type: genes differentially expressed after treatment with a drug or compound
Resource: https://maayanlab.cloud/sigcom-lincs/#/Download

Up-regulated or higher (246):
ABCA5, ACAP1, ACTA1, ACTA2, ADCY1, ADH1B, ADIPOQ, AEBP1, AGRN, AKR1C3, ALOX5AP, ANGPT1, ANXA1, AOC3, AP2A2, APOD, ARFGEF1, ARHGAP4, ARID1A, ARMCX1, ASPN, B4GALT6, BAHCC1, C1QA, C3,
CABIN1, CARM1, CAST, CCNA1, CD81, CD99, CDC20, CDH1, CDK6, CES1, CHMP4A, CHRDL1, CLDN3, CLEC11A, COCH, COL4A5, CPM, CRISP3, CSRP1, CTSH, CXCL12, CYP1B1, DAPK1, DBI, DEPP1,
DES, DLD, DNAAF1, DNTT, DPEP1, DSTN, ECM1, EDNRA, EEF1A2, ELF3, ELOVL6, EML3, ENG, EPHX1, EPS8L2, ERG, ESR1, ESRP1, EYA2, F13A1, FABP7, FADS1, FAR2, FASN, FHL1,
FHOD1, FRMD4B, G0S2, GABRE, GABRP, GALNT3, GNAS, GNPTAB, GOLGA8H, GPX3, GRINA, GSTP1, GYG2, HBD, HDGFL3, HILPDA, HNMT, HOPX, HOXB2, HOXB6, HSPB8, IARS2, IDH2, IER3, IFITM1,
IGFBP2, IGLL1, INHBA, JAG1, KANK2, KLK11, KRT18, KRT19, KRT23, LAMP1, LBP, LCP1, LDB2, LEPR, LGALS1, LGALS3, LGALS3BP, LHFPL6, LRRC17, LRRC41, LRRFIP1, LSP1, LTBP1, LTBP4, LXN,
LY6E, LY75, MAGEA3, MAGED1, MAP4K4, MARCKS, MAZ, MCM4, MFGE8, MGP, MID1IP1, MME, MMP11, MPO, MS4A6A, MSX1, MTA1, MUC16, MYH11, NCOR2, NDRG2, NEFH, NFATC3, NHERF1, NKG7,
NME4, NOTCH3, NPDC1, NR2F2, NRCAM, NUP85, OPN3, OSR2, PAGE4, PAK1, PALLD, PCNA, PCSK5, PDGFRB, PELI2, PGGHG, PIM1, PKN1, PLA1A, PLCB1, PLIN1, PLIN2, PLN, PMM2, PNPLA2,
POSTN, PPDPF, PPM1H, PPP1R1A, PRKCB, PROM1, PTP4A3, RAB25, RAD23A, RAD54B, RARRES2, RGS10, RGS5, RNF144A, RPS4Y1, RRM2, RRS1, RUNX3, S100A8, SCD, SELENOP, SERPING1, SFRP4, SINHCAF, SIRPA,
SLC14A1, SLC24A3, SLC2A1, SLC2A5, SLC5A6, SLC6A15, SLPI, SMARCC2, SMYD3, SORBS1, SORBS3, SPARC, SQLE, STEAP3, SUN1, SVIL, TACSTD2, TBCD, TCAP, TFPI2, TGFB1, TGM2, TIMM9, TMEM176A, TMEM176B,
TNFRSF21, TNNC1, TNNI2, TNNT1, TNS1, TPM2, TPM4, TRIM22, TRIP10, TRIP6, TTC39A, TUBA3D, TYMS, VTCN1, WFS1, ZBTB16, ZBTB18, ZIC1, ZNF185, ZNF512B, ZYX

Down-regulated or lower (247):
SCG5 COQ4 LRRN3 CXADR SLC26A3 PNOC IMPA1 CXCL11 UBR7 CDC23 HMGCS1 DUSP1 SLC12A2 FCGBP DDIT3 SNAI2 NAT1 SLC3A2 NXN MAMLD1 MCOLN1 SGPP1 NDUFA8 CLEC2B MMP12
SCGB2A2 CLU ACTL6A IDO1 CHI3L1 PSMA5 PTPRD GCH1 CXCL10 CXCL1 KRCC1 SNX10 ADI1 EFNB2 EZR DDIT4 EPAS1 FTH1 YAP1 SAR1B UBE2D3 WDR7 RP2 MAPRE1 CHST15
GNE CSF2RB GBP2 CXCL9 HSD17B10 SIK1 AKR1B10 PPT1 TPK1 RAB20 ZHX2 UGT2B15 BTG3 IL18 FPR3 YRDC ASNS GPR161 PACSIN2 MMRN1 SST AP1AR CNR1 HSPA4L VPS35
IFRD2 GNMT SHC1 GTF2B LMO4 FABP1 PPP2R5C CNN3 CCDC59 CDH2 DNAJB4 S100A2 CBR1 KLHDC10 MT1E EHF HHEX GAL NCAM1 MEST MBOAT7 PTPRN2 NUAK1 TTC1 PDE2A
CYP17A1 FOXF2 SERTAD2 GCLM ARHGEF12 SLIT2 P3H2 CHAC1 CTSE HCCS IKZF1 PDE4B MCL1 GREM1 NECAP1 PSAT1 IL6ST ADGRG6 UNC13B GOLT1B LITAF SERPINI1 COMMD3 MRPS2 ROBO1
COBLL1 PTS GGCX FUT8 CA2 TRMT112 MRPS30 LRRC59 ASS1 TMEM158 PSMB7 CHMP2B PTPRG COMT TXNL1 NPTX2 CD59 BASP1 AXL TMEM267 RPF1 TOB1 TGFBR2 TMEM45A TRAPPC3
STK17A NAV2 ABL1 SDF2L1 GATA6 CLDN1 SEC13 ACOT9 TIPRL SGMS1 PTP4A1 PPP2CA PAEP TMEM165 CASP9 SGCB ENOPH1 ZNF586 ARL14 GNAI1 KCNJ15 DUOX2 SERPINE2 CTH GPR88
SLAMF7 ANXA5 FST ACOX2 SNAP29 PRPS1 SLC7A11 ID3 DNAJA3 ALDH3A2 GPC4 SLC35A3 ETS1 OSMR IFI27 SRD5A1 LOXL2 FOXF1 TMSB15A KCNN3 MT1G HAUS3 MXRA5 LASP1 CXCL8
NEBL F2RL1 MMP3 ST6GALNAC5 S100P UGT2B17 TUBB2A CLCA1 SH3BP4 SLCO1B3 ECI2 ATP6V1D RGS13 KLRB1 SSBP2 FAM162A DLK1 RAPGEF4 MORC4 ID1 ATG3 SOSTDC1 BCAS2 FDX1 BMP6
PAQR3 VAMP3 SERPINB5 ANOS1 DNTTIP2 PTGS2 YPEL5 EPHX2 BLZF1 GSTZ1 PIGR EAF2 NR3C2 PPP1R11 SATB2 DNAJB6 BCAR3 TANK GPX2 GRPEL1 RBM22 ZW10
